Organism: Homo sapiens
Source: Harmonizome dataset LINCS L1000 CMAP Signatures of Differentially Expressed Genes for Small Molecules
Set type: small molecule perturbation
Association: gene-small molecule associations by differential expression of gene following small molecule perturbation
Measurement: gene expression by L1000 assay

Increased expression (57):
1060P11.3, AKR1C1, APPBP2, ARC, ATF3, BAG3, BCHE, BRD2, CACYBP, CDH1, CDK5R1, CLDN3, CNOT4, COL6A1, CPM, CSRP2, DNAJA1, DNAJB1, DNAJB4, DNAJB6, EGR1, FASTKD5, FOS, FOSB, GEM,
GMFG, H3-3B, HBB, HERPUD1, HMOX1, HSDL2, HSP90AA1, HSPA1A, HSPA4L, HSPA5, HSPA6, HSPH1, IER2, JMJD6, LAPTM5, MAN1A1, MS4A3, NRIP1, NXF1, ODC1, PAPOLA, PDLIM5, PLEKHB2, PLIN2, PPP1R15A,
RLF, RPS4Y1, SERPINH1, SOWAHC, TNFRSF12A, ZFP36, ZKSCAN1

Decreased expression (67):
ACKR3 ACP6 ADO AHNAK2 AKR1B1 AMIGO2 ARL4C BHLHE40 C3 CAV1 CCL2 CD24 CHGB CXCL2 CXCL3 DDIT4 DKK1 DKK3 DLD DUSP4 EFEMP1 ELF3 EPCAM ERBB2 FBN2
FST GREM1 HES1 HOXA5 IFITM1 IGFBP3 IL1R1 IRS1 IRS2 IVNS1ABP JADE2 KLHL9 KRT7 LAMB1 MCM4 MRPL15 MT1X MXRA5 NFIB NNMT NUAK1 OLFM4 PIK3R1 PLAU POSTN
RARRES1 RARRES2 RGS1 S100A2 SDC1 SDC4 SOX4 SRSF6 SULF1 TFAP2A TFPI2 TGFBR2 THBS1 TSEN2 TUBA1A VCAN XIST

Gene set: BRD-K24132293_piperlongumine (HPLC)_HCC515_6.0_h_10.0_um
